# PDGFRB knockdown 96h MCF7

Organism: Homo sapiens
Source: Enrichr library L1000 Kinase and GPCR Perturbations
Set type: genes differentially expressed after knockdown, knockout, mutation or overexpression of the named gene
Resource: https://clue.io/

Up-regulated or higher (300):
FN3K, CCDC40, PLAAT2, DLG1, RCVRN, LDHAL6B, PRDM9, TRPM1, MTMR7, PLCH2, NOP14-AS1, PREX2, RPL34, CDKL5, PCDH12, CA5B, ABCB9, RPS2P45, TREH, ZBTB7C, IL5RA, KLHL20, GPR12, TXNRD2, HCG9,
CLCN6, SCAND2P, ADPRH, RAB4B, PCDHGC3, GBX1, ZNF335, ZNF355P, PRRG3, CNPY4, GLRA1, AVPR1A, SPHK2, PCDHGA11, LCOR, VPS53, PRPS1L1, SLC41A3, MAPK4, FAM224A, ADAM3A, MPIG6B, SCN2B, PIN1P1, CDKN2D,
RPL3, UBTD1, OR2J2, RBMXL2, SCNN1D, RPS6KB2, ZNF44, EEF2, NOX3, PDE10A, ZNF460, AGBL3, LILRA1, SOCS7, WDR48, GAB1, FRS3, ARHGAP28, POU6F2, TNKS, ATP8B3, GOLGA6A, CHRNB3, DRD3, MYO7B,
DIS3, RNF6, SARDH, MTNR1B, EPB41L5, SMIM2, SLC10A1, TMEM209, SLC6A2, MTM1, ETV3, CPLX2, TAAR5, KIR3DS1, KIF25-AS1, RPL29, BCO1, TNP2, VDAC1, SLC6A5, CDX4, CRTAM, TGOLN2, RORB, PVT1,
IMPACT, KLHL35, IL4, LOC100287483, APPL1, TMEM242, SLC2A4, CDADC1, SNAPC3, NEK1, HNRNPA3P1, OPA3, MYF5, FAM13C, VWA7, SCRN3, MCF2, MOS, RGS6, SMCP, DISC1, AMZ2, TEX15, VENTXP1, TRGV5,
PSORS1C1, CHRNA6, RNF32, SLC5A7, PLA2G6, SYT12, LOC100129648, RXFP3, PPIAL4A, DNAI1, OCRL, MORC1, TRAPPC12, MAGIX, KIR2DL3, AAMDC, ZNF839, PANK3, NPHP1, SPTBN5, SMAD6, RAG2, GFRA3, RPS3A, RUNX2,
RBMY2FP, WNT6, HOXA3, LILRA5, ANKRD1, RGS14, ZNF654, OR2B2, NUDT7, NR5A1, ZC3H7B, TECTA, CEMP1, TLR8, INO80D, CCT8L2, ATP2B3, PPARA, TAS2R1, TSGA10, KRT37, DRC3, TPT1, PFDN6, GRID2,
YWHAH-AS1, STIM1, TSKS, OR2H2, NYX, PQBP1, TRPC5, CAPN10, GPR75, ARHGEF15, CCKAR, SLC1A7, EPB41L4A, LOC729164, LBX1, ZP2, PRKACG, MAP2K7, ACHE, EPCIP, SP2, ATXN3L, GPX5, SUPT7L, FGF21,
HRH2, DNAI2, PHF24, DRD2, SCN11A, DPH5, ANKMY1, ARMCX6, HEXA-AS1, TEF, CCDC33, SLC4A5, TRPC3, MC2R, OBP2A, OSBPL7, PHF2, RPL7, DCAF1, CERNA1, ALMS1, RARB, LINC00588, KIR3DL1, TUB,
HR44, OR7C1, KIR3DX1, KDM4C, HSD3B2, SNCG, PRKN, JMJD7, PTH2R, PLA2R1, PRO2964, IQCH, HTR7P1, TRIM46, GPATCH4, GP5, INPP4A, ST3GAL4, ESPN, CFAP46, SPACA1, RPL23, ERICH1, CCDC82, NPVF,
ADARB1, GEMIN8, BAIAP3, EIF5A2, NMBR, TCF7, ADGB, TAS2R4, FASLG, ADAM5, ENOX2, AP4E1, OR10H2, TAF13, OSGIN2, CYLC2, HAND2, TCL6, PRY, CNNM2, PLEKHH3, ZNF549, IRAK4, SP3P, ZNF550,
GCM2, LRCH1, PMFBP1, NAG18, CHRNB4, ZKSCAN8, RAB5B, TMOD2, AP3S2, SHCBP1L, NTN3, LOC646934, ZCCHC4, ZSWIM1, APCS, TSHR, NPY2R, TSSK2, BTG4, RPL13, ATXN8OS, NPAP1, CNOT4, ZMAT5, ALPK1

Down-regulated or lower (300):
AATF, ABI2, ACAA2, ADCY2, AKAP11, AKR7A2, ALDOAP2, ALKBH4, ANK1, ANKRD26, AP4M1, APBA1, ARFGAP1, ARHGEF4, ARR3, ASIC2, ATAD5, ATXN3, AVPR2, BCL2L11, BECN1, BMP3, BPHL, BRD9, BTC,
BTRC, C1orf159, C22orf46P, CACNA1S, CASR, CBL, CCR5, CD6, CDH20, CDH9, CDK3, CDK5RAP1, CDYL, CENPE, CEP41, CEP72, CFAP70, CHD5, CHRM2, CLUHP3, CMKLR1, CNGB1, CNTN5, CPNE7, CSNK1G3,
CST8, CXCR6, CYCS, DAXX, DCAF13, DCAF15, DCAF17, DCUN1D2, DDX25, DEGS1, DENND6B, DIO2, DLX2, DLX6, DMC1, DNAH17, DNPEP, DNPH1, DRC4, DTX2, DUS4L, EEF2KMT, ELL, ENDOU, EPHA1,
F2RL3, FADS3, FAM174C, FASTKD2, FASTKD4, FEZF2, FOXP3, FRMD1, GART, GDNF, GFM1, GGA3, GJB3, GJD2, GLE1, GNA11, GPD2, GPR19, GRHPR, GRIA4, H2AX, H2BC12, H4C13, HAP1, HCFC1,
HEATR6, HERC4, HEXB, HMGB1, HMMR, HOXC11, HPS6, HROB, HTR3B, ID2B, IL16, INE1, INPP5B, INTS13, INTS5, IQSEC3, ITGB5, KAZN, KCNC3, KCNH1, KCNH6, KIF1C, KIF24, KIRREL1, KRT8,
LIM2, LINC01565, LMNB1, LOC100130741, LOC100508797, LOC400084, LOC57399, LPAR2, LRRC42, MACROH2A2, MAGEA8, MAGEB3, MAGEL2, MAP4K5, MAP6D1, MAPK8IP1, MAST2, MAT2A, MBD3, MCM2, MEAK7, MEPE, MIF, MNX1, MRE11,
MRPL4, MSH6, MTA1, MTMR8, MYBPC3, MYO15A, MYOZ3, N4BP2L2-IT2, NDUFAF5, NEUROG3, NFATC2IP, NOP16, NPDC1, NSD2, NSL1, NUP88, OCM2, OLAH, OPN3, OR1F2P, OR2B6, OR2F2, ORC5, P2RY10, PABPC1,
PARVA, PATJ, PCDHB8, PDE11A, PDE6H, PELP1, PHAF1, PHTF2, PLA2G12A, PLAA, PLEKHM2, PODXL2, POLDIP2, POLG, POLR2I, POLR2J4, POLR3F, POU2F3, PPEF2, PPFIA2, PPIA, PPIF, PPP1R3A, PRAMEF12, PRSS1,
PRSS23, PTPN1, PTPRJ, RAB40AL, RAD51, RAN, RANBP2, RAPGEF1, RASAL2, RBM12, RBM42, RBP3, RCC1L, RCE1, RIF1, RINT1, RNF186, RNF19A, RNF220, RNF8, ROS1, RPA1, RPGRIP1L, RPL10A, RPL12,
RPL24, RPL8, RPN1, RRAGA, RRM1, RRP1, RRP1B, RTEL1, SCYL2, SDK2, SEC22A, SEMA3B, SEMA6C, SGCD, SH2D2A, SIM2, SLC13A3, SLC13A4, SLC16A3, SLC25A6, SLC30A5, SLC34A1, SLC38A7, SLC43A1, SLC5A2,
SLC66A3, SLC68A1, SMAD4, SMCHD1, SMPDL3B, SNX29, STAMBPL1, STK11, SUCLG1, TADA3, TAF1A, TAOK3, TBC1D10B, TCOF1, TFAP4, TIMELESS, TLK2, TLL2, TMF1, TRAF3, TRIM15, TRMT61A, TSNAX, TTTY14, TUBA3C,
TUBA3D, TUBB3, TULP3, UBA52, UBIAD1, USP33, VAC14, WDR4, WDR62, WDR77, WRAP73, WT1-AS, XIST, ZFP37, ZKSCAN5, ZMIZ2, ZNF250, ZNF282, ZNF3, ZNF440, ZNF442, ZNF473, ZNF682, ZNF696, ZNF821
